Rosiglitazone
Homo sapiens, Enrichr library Proteomics Drug Atlas 2023

Set type: proteins whose abundance changes after treatment with a compound
Resource: https://www.nature.com/articles/s41587-022-01539-0

Up-regulated or higher (148):
- CRADD (CARD and death domain containing adaptor protein)
- MDM4 (MDM4 regulator of p53)
- RAD51 (RAD51 recombinase)
- ATP7B (ATPase copper transporting beta)
- SQSTM1 (sequestosome 1)
- CTSV (cathepsin V)
- KPNA5 (karyopherin subunit alpha 5)
- TRIM16 (tripartite motif containing 16)
- MYT1 (myelin transcription factor 1)
- TTC14 (tetratricopeptide repeat domain 14)
- PIM1 (Pim-1 proto-oncogene, serine/threonine kinase)
- PPFIBP1 (PPFIB scaffold protein 1)
- TNFRSF10B (TNF receptor superfamily member 10b)
- CMTM4 (CKLF like MARVEL transmembrane domain containing 4)
- SPATA2 (spermatogenesis associated 2)
- GREB1 (growth regulating estrogen receptor binding 1)
- PDE3B (phosphodiesterase 3B)
- DENND4B (DENN domain containing 4B)
- SPTBN5 (spectrin beta, non-erythrocytic 5)
- KLHL9 (kelch like family member 9)
- CLTA (clathrin light chain A)
- SMARCC2 (SWI/SNF related BAF chromatin remodeling complex subunit C2)
- ZNF22 (zinc finger protein 22)
- ANKRD40 (ankyrin repeat domain 40)
- CCNA1 (cyclin A1)
- TAF3 (TATA-box binding protein associated factor 3)
- SF1 (splicing factor 1)
- FBXL8 (F-box and leucine rich repeat protein 8)
- SLC12A8 (solute carrier family 12 member 8)
- ACSL4 (acyl-CoA synthetase long chain family member 4)
- MIGA2 (mitoguardin 2)
- FUBP1 (far upstream element binding protein 1)
- RIN3 (Ras and Rab interactor 3)
- MUC16 (mucin 16, cell surface associated)
- BMP4 (bone morphogenetic protein 4)
- SEMA7A (semaphorin 7A (JohnMiltonHagen blood group))
- NADK (NAD kinase)
- NAGS (N-acetylglutamate synthase)
- LARP6 (La ribonucleoprotein 6, translational regulator)
- PPP2R3A (protein phosphatase 2 regulatory subunit B''alpha)
- GALNT14 (polypeptide N-acetylgalactosaminyltransferase 14)
- RNASEL (ribonuclease L)
- CBX7 (chromobox 7)
- RRAGB (Ras related GTP binding B)
- RNPEPL1 (arginyl aminopeptidase like 1)
- WDR20 (WD repeat domain 20)
- ZNF639 (zinc finger protein 639)
- SLC25A28 (solute carrier family 25 member 28)
- FANCM (FA complementation group M)
- MAT2A (methionine adenosyltransferase 2A)
- VCPKMT (valosin containing protein lysine methyltransferase)
- CRTC3 (CREB regulated transcription coactivator 3)
- AARSD1 (alanyl-tRNA synthetase domain containing 1)
- SNAPC1 (small nuclear RNA activating complex polypeptide 1)
- NRIP1 (nuclear receptor interacting protein 1)
- KLF4 (KLF transcription factor 4)
- SDC1 (syndecan 1)
- E2F4 (E2F transcription factor 4)
- AZGP1 (alpha-2-glycoprotein 1, zinc-binding)
- LENG9 (leukocyte receptor cluster member 9)
- ZNF668 (zinc finger protein 668)
- DEGS1 (delta 4-desaturase, sphingolipid 1)
- SEC14L1 (SEC14 like lipid binding 1)
- MTFP1 (mitochondrial fission process 1)
- PRELID3B (PRELI domain containing 3B)
- UNC13D (unc-13 homolog D)
- SLC43A2 (solute carrier family 43 member 2)
- IFITM3 (interferon induced transmembrane protein 3)
- OASL (2'-5'-oligoadenylate synthetase like)
- ZNF407 (zinc finger protein 407)
- PNPO (pyridoxamine 5'-phosphate oxidase)
- SNX29 (sorting nexin 29)
- ADAM11 (ADAM metallopeptidase domain 11)
- HAS3 (hyaluronan synthase 3)
- OIP5 (Opa interacting protein 5)
- VHL (von Hippel-Lindau tumor suppressor)
- LEPROTL1 (leptin receptor overlapping transcript like 1)
- WWC1 (WW and C2 domain containing 1)
- SGSH (N-sulfoglucosamine sulfohydrolase)
- FN1 (fibronectin 1)
- USP48 (ubiquitin specific peptidase 48)
- EEF1AKMT4-ECE2 (EEF1AKMT4-ECE2 readthrough)
- LPCAT3 (lysophosphatidylcholine acyltransferase 3)
- SPRTN (SprT-like N-terminal domain)
- KMT5B (lysine methyltransferase 5B)
- TMEM135 (transmembrane protein 135)
- COX11 (cytochrome c oxidase copper chaperone COX11)
- DNAJC22 (DnaJ heat shock protein family (Hsp40) member C22)
- ZCCHC24 (zinc finger CCHC-type containing 24)
- BOK (BCL2 family apoptosis regulator BOK)
- TIGD5 (tigger transposable element derived 5)
- HNRNPR (heterogeneous nuclear ribonucleoprotein R)
- LRRC8B (leucine rich repeat containing 8 VRAC subunit B)
- SLC19A2 (solute carrier family 19 member 2)
- RNF13 (ring finger protein 13)
- SYK (spleen associated tyrosine kinase)
- ESRRA (estrogen related receptor alpha)
- NIPA2 (NIPA magnesium transporter 2)
- PTEN (phosphatase and tensin homolog)
- CYP4F22 (cytochrome P450 family 4 subfamily F member 22)
- ZNF629 (zinc finger protein 629)
- RGPD8 (RANBP2 like and GRIP domain containing 8)
- MADD (MAP kinase activating death domain)
- ELFN1 (extracellular leucine rich repeat and fibronectin type III domain containing 1)
- SNRPC (small nuclear ribonucleoprotein polypeptide C)
- OSTM1 (osteoclastogenesis associated transmembrane protein 1)
- ACSL3 (acyl-CoA synthetase long chain family member 3)
- SYNE4 (spectrin repeat containing nuclear envelope family member 4)
- RTN4IP1 (reticulon 4 interacting protein 1)
- NKAPD1 (NKAP domain containing 1)
- ZNF557 (zinc finger protein 557)
- PCBD1 (pterin-4 alpha-carbinolamine dehydratase 1)
- FDPS (farnesyl diphosphate synthase)
- MIEN1 (migration and invasion enhancer 1)
- MRPS18C (mitochondrial ribosomal protein S18C)
- TYMS (thymidylate synthetase)
- ANK2 (ankyrin 2)
- SERPINC1 (serpin family C member 1)
- NKAP (NFKB activating protein)
- GIN1 (gypsy retrotransposon integrase 1)
- PARPBP (PARP1 binding protein)
- GPAT4 (glycerol-3-phosphate acyltransferase 4)
- ZBTB24 (zinc finger and BTB domain containing 24)
- MARK3 (microtubule affinity regulating kinase 3)
- NAPB (NSF attachment protein beta)
- RPE (ribulose-5-phosphate-3-epimerase)
- TSPAN33 (tetraspanin 33)
- POLH (DNA polymerase eta)
- RPS21 (ribosomal protein S21)
- FBRSL1 (fibrosin like 1)
- WSB2 (WD repeat and SOCS box containing 2)
- MYC (MYC proto-oncogene, bHLH transcription factor)
- ZDHHC8 (zDHHC palmitoyltransferase 8)
- SLC27A3 (solute carrier family 27 member 3)
- IRF5 (interferon regulatory factor 5)
- JMJD4 (jumonji domain containing 4)
- ARHGAP26 (Rho GTPase activating protein 26)
- PLD1 (phospholipase D1)
- TNFRSF1A (TNF receptor superfamily member 1A)
- DOHH (deoxyhypusine hydroxylase)
- IGFBP5 (insulin like growth factor binding protein 5)
- ACOT11 (acyl-CoA thioesterase 11)
- ZNF431 (zinc finger protein 431)
- JUN (Jun proto-oncogene, AP-1 transcription factor subunit)
- SCD (stearoyl-CoA desaturase)
- PYCR3 (pyrroline-5-carboxylate reductase 3)
- ISCA2 (iron-sulfur cluster assembly 2)
- GPN1 (GPN-loop GTPase 1)

Down-regulated or lower (144):
- RIPK4 (receptor interacting serine/threonine kinase 4)
- ABHD18 (abhydrolase domain containing 18)
- SAMTOR (S-adenosylmethionine sensor upstream of mTORC1)
- OPTN (optineurin)
- AMMECR1L (AMMECR1 like)
- AKAP6 (A-kinase anchoring protein 6)
- UQCRQ (ubiquinol-cytochrome c reductase complex III subunit VII)
- MYH15 (myosin heavy chain 15)
- RYBP (RING1 and YY1 binding protein)
- H1-0 (H1.0 linker histone)
- MYCBP (MYC binding protein)
- ANKRD24 (ankyrin repeat domain 24)
- ADIRF (adipogenesis regulatory factor)
- FURIN (furin, paired basic amino acid cleaving enzyme)
- NEBL (nebulette)
- MT1F (metallothionein 1F)
- VAMP8 (vesicle associated membrane protein 8)
- TTYH3 (tweety family member 3)
- TROAP (trophinin associated protein)
- LINS1 (lines homolog 1)
- BBS2 (Bardet-Biedl syndrome 2)
- HSCB (HscB mitochondrial iron-sulfur cluster cochaperone)
- PEX2 (peroxisomal biogenesis factor 2)
- PGBD1 (piggyBac transposable element derived 1)
- NCOA6 (nuclear receptor coactivator 6)
- CALCOCO1 (calcium binding and coiled-coil domain 1)
- CD58 (CD58 molecule)
- ARG2 (arginase 2)
- SAYSD1 (SAYSVFN motif domain containing 1)
- PPM1H (protein phosphatase, Mg2+/Mn2+ dependent 1H)
- SON (SON DNA and RNA binding protein)
- FGFR2 (fibroblast growth factor receptor 2)
- CHST12 (carbohydrate sulfotransferase 12)
- STMN3 (stathmin 3)
- ZNF740 (zinc finger protein 740)
- SLC1A1 (solute carrier family 1 member 1)
- MXRA7 (matrix remodeling associated 7)
- PRKCG (protein kinase C gamma)
- SNX24 (sorting nexin 24)
- DPYD (dihydropyrimidine dehydrogenase)
- PLIN2 (perilipin 2)
- TSKU (tsukushi, small leucine rich proteoglycan)
- KDELR2 (KDEL endoplasmic reticulum protein retention receptor 2)
- PFDN1 (prefoldin subunit 1)
- MTRF1 (mitochondrial translation release factor 1)
- CENPN (centromere protein N)
- DNAJB5 (DnaJ heat shock protein family (Hsp40) member B5)
- STK36 (serine/threonine kinase 36)
- CIC (capicua transcriptional repressor)
- LRRIQ1 (leucine rich repeats and IQ motif containing 1)
- MARCKS (myristoylated alanine rich protein kinase C substrate)
- GLI2 (GLI family zinc finger 2)
- DHRS13 (dehydrogenase/reductase 13)
- TEX15 (testis expressed 15, meiosis and synapsis associated)
- IQGAP2 (IQ motif containing GTPase activating protein 2)
- CCNT2 (cyclin T2)
- TCTN2 (tectonic family member 2)
- ICAM1 (intercellular adhesion molecule 1)
- GRHL1 (grainyhead like transcription factor 1)
- NUDT18 (nudix hydrolase 18)
- ATP6V0A1 (ATPase H+ transporting V0 subunit a1)
- SLF1 (SMC5/6 complex localization factor 1)
- FXR1 (FMR1 autosomal homolog 1)
- EXPH5 (exophilin 5)
- YBX3 (Y-box binding protein 3)
- FAN1 (FANCD2 and FANCI associated nuclease 1)
- BAIAP3 (BAI1 associated protein 3)
- SEC61B (SEC61 translocon subunit beta)
- GRK5 (G protein-coupled receptor kinase 5)
- MT1X (metallothionein 1X)
- MRC2 (mannose receptor C-type 2)
- FGF2 (fibroblast growth factor 2)
- TMBIM6 (transmembrane BAX inhibitor motif containing 6)
- LMO7 (LIM domain 7)
- MFF (mitochondrial fission factor)
- RAET1G (retinoic acid early transcript 1G)
- POLR3K (RNA polymerase III subunit K)
- HPSE (heparanase)
- LANCL3 (LanC like family member 3)
- LAPTM4A (lysosomal protein transmembrane 4 alpha)
- SLC2A3 (solute carrier family 2 member 3)
- WIPI1 (WD repeat domain, phosphoinositide interacting 1)
- STMN1 (stathmin 1)
- ZNF580 (zinc finger protein 580)
- COL6A6 (collagen type VI alpha 6 chain)
- DAAM1 (dishevelled associated activator of morphogenesis 1)
- PHACTR2 (phosphatase and actin regulator 2)
- FBXO33 (F-box protein 33)
- ABAT (4-aminobutyrate aminotransferase)
- MAP2 (microtubule associated protein 2)
- KLHL24 (kelch like family member 24)
- WARS2 (tryptophanyl tRNA synthetase 2, mitochondrial)
- VPS54 (VPS54 subunit of GARP complex)
- RAB37 (RAB37, member RAS oncogene family)
- ZNF776 (zinc finger protein 776)
- PRKAB2 (protein kinase AMP-activated non-catalytic subunit beta 2)
- TTLL4 (tubulin tyrosine ligase like 4)
- HSH2D (hematopoietic SH2 domain containing)
- ZNF101 (zinc finger protein 101)
- FKBP7 (FKBP prolyl isomerase 7)
- DGCR2 (DiGeorge syndrome critical region gene 2)
- GMDS (GDP-mannose 4,6-dehydratase)
- NDRG1 (N-myc downstream regulated 1)
- PFKFB1 (6-phosphofructo-2-kinase/fructose-2,6-biphosphatase 1)
- GNPTAB (N-acetylglucosamine-1-phosphate transferase subunits alpha and beta)
- PCLO (piccolo presynaptic cytomatrix protein)
- TMEM64 (transmembrane protein 64)
- HSBP1 (heat shock factor binding protein 1)
- SAT2 (spermidine/spermine N1-acetyltransferase family member 2)
- HID1 (HID1 domain containing)
- BTBD9 (BTB domain containing 9)
- MT2A (metallothionein 2A)
- APOBEC3G (apolipoprotein B mRNA editing enzyme catalytic subunit 3G)
- SP110 (SP110 nuclear body protein)
- HSPG2 (heparan sulfate proteoglycan 2)
- TM7SF2 (transmembrane 7 superfamily member 2)
- CCDC88A (coiled-coil and HOOK domain protein 88A)
- DENND4A (DENN domain containing 4A)
- ABHD5 (abhydrolase domain containing 5, lysophosphatidic acid acyltransferase)
- MCL1 (MCL1 apoptosis regulator, BCL2 family member)
- MARCKSL1 (MARCKS like 1)
- CDS1 (CDP-diacylglycerol synthase 1)
- MAGEA2 (MAGE family member A2)
- LMCD1 (LIM and cysteine rich domains 1)
- ATP8B1 (ATPase phospholipid transporting 8B1)
- GRID1 (glutamate ionotropic receptor delta type subunit 1)
- CSNK1G2 (casein kinase 1 gamma 2)
- SUCO (SUN domain containing ossification factor)
- DCAF10 (DDB1 and CUL4 associated factor 10)
- SIDT2 (SID1 transmembrane family member 2)
- PKNOX1 (PBX/knotted 1 homeobox 1)
- SYTL1 (synaptotagmin like 1)
- ABHD3 (abhydrolase domain containing 3, phospholipase)
- COMMD6 (COMM domain containing 6)
- SAXO6 (stabilizer of axonemal microtubules 6)
- RP2 (RP2 activator of ARL3 GTPase)
- SH3D19 (SH3 domain containing 19)
- PAQR7 (progestin and adipoQ receptor family member 7)
- ABLIM2 (actin binding LIM protein family member 2)
- ERN1 (endoplasmic reticulum to nucleus signaling 1)
- MIF (macrophage migration inhibitory factor)
- VWDE (von Willebrand factor D and EGF domains)
- ERVK3-1 (endogenous retrovirus group K3 member 1)
- TTN (titin)
